Gene set: Vemurafenib crispri resistance hits, PMC5735189 (Table1)
Species: Homo sapiens
Database: Enrichr library Table Mining of CRISPR Studies
Study: PMC5735189
Set type: hits from tables of published CRISPR screens

Genes (24):
- MED24 (mediator complex subunit 24)
- SOX10 (SRY-box transcription factor 10)
- CUL3 (cullin 3)
- KIRREL1 (kirre like nephrin family adhesion molecule 1)
- MED15 (mediator complex subunit 15)
- CSNK2B (casein kinase 2 beta)
- TAF5L (TATA-box binding protein associated factor 5 like)
- TTI2 (TELO2 interacting protein 2)
- NF2 (NF2, moesin-ezrin-radixin like (MERLIN) tumor suppressor)
- NF1 (neurofibromin 1)
- MED16 (mediator complex subunit 16)
- HSD17B10 (hydroxysteroid 17-beta dehydrogenase 10)
- SGF29 (SAGA complex associated factor 29)
- CUL5 (cullin 5)
- CCNC (cyclin C)
- ATP5MF (ATP synthase membrane subunit f)
- CAND1 (cullin associated and neddylation dissociated 1)
- MED12 (mediator complex subunit 12)
- SUPT20H (SPT20 homolog, SAGA complex component)
- PGD (phosphogluconate dehydrogenase)
- MED23 (mediator complex subunit 23)
- FOXD3 (forkhead box D3)
- NARS2 (asparaginyl-tRNA synthetase 2, mitochondrial)
- TAF6L (TATA-box binding protein associated factor 6 like)
